Organism: Homo sapiens
Source: CM4AI KOLF21J CRISPRi Gene Perturbation Atlas, Harmonizome

Up-regulated genes (234):
P2RX2, ALDOB, CLCN1, RIOX2, NPFF, PPOX, JMY, ICAM5, MME, ZNF100, ABCB5, LENEP, PIWIL4, NDN, CAPN8, SLA, NOG, OR10A6, IRX4, YTHDF1, EPHB6, ITIH2, CXorf58, P2RX1, SEZ6L,
EPO, SOWAHB, TSEN2, ADGRD2, PSG3, ZNF552, LITAFD, ZNF44, TRIM50, METRN, NPHS2, HLA-DPA1, DIPK1C, FATE1, SACK1A, TNFAIP6, EMILIN1, RPL39, C2orf80, EXOG, BAZ2A, SH3TC2, IL11, RPL7, TAFA3,
SLC22A13, CYP1A2, RBM24, PLET1, YPEL4, RGPD3, YIPF7, RTN4RL1, POTEF, NAP1L1, KRAS, FOXP2, ABCG8, PMCH, HGSNAT, RS1, WFDC10B, BIK, CUBN, HRH1, AKR7A2, LIF, WDR70, MAFB, TYRP1,
KCNV1, TNFSF4, MPHOSPH10, SERPIND1, USH1G, KCNA7, ECT2L, USP19, EBF3, TMEM176A, DYDC1, ARHGAP9, PTPRQ, DDR1, PPP1R27, TWIST1, SQSTM1, PVRIG, ADTRP, VN1R1, UFD1, PIK3C2G, SLC2A2, CFP, RBAK,
KCNA6, MYO1A, BNIP3L, GLB1, RPS13, PADI1, SNX22, RRH, TNRC6A, RCN1, FADD, CTF1, GABRB1, EPHA5, SLC46A1, NLRP9, LGALS7B, ZMYND15, RIMBP2, LYZ, SULT2B1, PERM1, ADGRA2, GSC2, NOTUM,
LY6H, COQ7, SARAF, FBXO47, BAIAP2, GAD1, NUDT15, HECTD3, GBA3, KCNIP3, CDK11A, ISLR2, P2RY13, LY6S, OR56B2, STAB1, NPIPB7, PCDHB13, TANGO2, MMP12, IMPG1, PAX6, GPRASP3, HTR1B, ALX4,
SCN3B, B4GALT6, MBLAC2, TXNDC2, UBQLNL, OR51I2, ARSF, CLMB, PLCXD3, NDC1, PKP1, ACE2, TCEA3, NPIPB15, LILRB3, PLAAT4, EPB42, AGAP2, YKT6, DUSP10, MESD, ARHGAP6, RGS8, PTGIR, ABCA9,
GAL3ST2, SMPD1, ITGA8, OARD1, NDUFAB1, ELAVL1, ACKR3, GLRA3, ACOT1, SLC22A8, MS4A18, CNTNAP1, TSNAXIP1, CTXND1, IL16, GATA5, SMPX, TRIM17, NLRP1, ESPNL, LRRC69, MYL5, GPR21, TSTD1, KLHDC8B,
BTG1, PHOX2A, VN1R2, HBB, PNMA8B, REX1BD, PROX2, CACNA1D, POF1B, VCX3A, GATA6, CXCL2, CLIC5, ENPP6, TMPRSS7, PTPRH, CAPS, CKAP2, PEX11G, LKAAEAR1, XYLT2, WDFY2, MYLK, RAB37, SNRNP25,
ACTL6B, CIMAP1D, CEBPE, CYP3A7, C17orf107, PNLDC1, SUMO4, EQTN, LYL1

Silenced gene: PYCR3
